Set: LJP005 MCF7 24H-BYL719-0.37
Species: Homo sapiens
Database: Enrichr library LINCS L1000 Chem Pert
Set type: genes differentially expressed after treatment with a drug or compound
Resource: https://clue.io/

Up-regulated or higher (47):
H1-2, JUN, PPP1R3C, HDAC5, PCMTD2, H2AC6, SAT1, ERBB3, SLC24A3, EMP2, NOP53, H2AC25, PDCD4, H2BC8, CD55, ATP5MC2, PNRC1, FOXO4, MXI1, TNFRSF21, WDR45, CXCR4, DEPP1, HBP1, SH3BGRL,
BNIP3L, GLUL, SLC2A10, IGBP1, HERPUD1, RHOB, MYB, BTG1, N4BP2L1, HSPA2, HNMT, IGFBP5, MGST3, CCNG2, H1-0, CITED2, YPEL5, PBX1, EIF4B, C14orf132, LXN, IRS2

Down-regulated or lower (19):
AK4, DKK3, CCNE2, GRWD1, PSMB8, CDC25A, LRRN3, CCND2, SLC7A5, PFKP, TUBB6, FXYD5, EGR2, ITM2A, TCN1, GNAI1, LTF, NLRP2, FABP5
